LJP006 HEPG2 24H-BMS-387032-0.37
Homo sapiens, Enrichr library LINCS L1000 Chem Pert

Set type: genes differentially expressed after treatment with a drug or compound
Resource: https://clue.io/

Up-regulated or higher (78):
- OLFM4 (olfactomedin 4)
- MYH11 (myosin heavy chain 11)
- KLK2 (kallikrein related peptidase 2)
- MECOM (MDS1 and EVI1 complex locus)
- GSN (gelsolin)
- JAG1 (jagged canonical Notch ligand 1)
- GBP2 (guanylate binding protein 2)
- VIM (vimentin)
- FHL1 (four and a half LIM domains 1)
- IGFBP7 (insulin like growth factor binding protein 7)
- H2AC6 (H2A clustered histone 6)
- RTN1 (reticulon 1)
- TM4SF1 (transmembrane 4 L six family member 1)
- SPOCK1 (SPARC (osteonectin), cwcv and kazal like domains proteoglycan 1)
- TSPAN1 (tetraspanin 1)
- KCTD12 (potassium channel tetramerization domain containing 12)
- CDKN1A (cyclin dependent kinase inhibitor 1A)
- GBP1 (guanylate binding protein 1)
- PMEPA1 (prostate transmembrane protein, androgen induced 1)
- LAMC2 (laminin subunit gamma 2)
- AGTR1 (angiotensin II receptor type 1)
- TACSTD2 (tumor associated calcium signal transducer 2)
- VCL (vinculin)
- MME (membrane metalloendopeptidase)
- TLR4 (toll like receptor 4)
- BIRC2 (baculoviral IAP repeat containing 2)
- TFF1 (trefoil factor 1)
- FLRT3 (fibronectin leucine rich transmembrane protein 3)
- ADAM28 (ADAM metallopeptidase domain 28)
- GRIA2 (glutamate ionotropic receptor AMPA type subunit 2)
- SNAP25 (synaptosome associated protein 25)
- FN1 (fibronectin 1)
- SERPINB6 (serpin family B member 6)
- SERPINA1 (serpin family A member 1)
- CTTN (cortactin)
- KLK3 (kallikrein related peptidase 3)
- CX3CR1 (C-X3-C motif chemokine receptor 1)
- PPBP (pro-platelet basic protein)
- LPIN1 (lipin 1)
- PRKACB (protein kinase cAMP-activated catalytic subunit beta)
- CTSE (cathepsin E)
- DES (desmin)
- PLAT (plasminogen activator, tissue type)
- ELK3 (ETS transcription factor ELK3)
- ADAM9 (ADAM metallopeptidase domain 9)
- DNAJC12 (DnaJ heat shock protein family (Hsp40) member C12)
- SQOR (sulfide quinone oxidoreductase)
- MMP12 (matrix metallopeptidase 12)
- DACH1 (dachshund family transcription factor 1)
- INPP1 (inositol polyphosphate-1-phosphatase)
- THBS1 (thrombospondin 1)
- SOX9 (SRY-box transcription factor 9)
- TMC5 (transmembrane channel like 5)
- CDC42EP3 (CDC42 effector protein 3)
- CLDN18 (claudin 18)
- KRT17 (keratin 17)
- CST3 (cystatin C)
- PDZK1IP1 (PDZK1 interacting protein 1)
- EMX2 (empty spiracles homeobox 2)
- TSPAN3 (tetraspanin 3)
- DNAJC6 (DnaJ heat shock protein family (Hsp40) member C6)
- STMN2 (stathmin 2)
- GAD1 (glutamate decarboxylase 1)
- LIMCH1 (LIM and calponin homology domains 1)
- JUN (Jun proto-oncogene, AP-1 transcription factor subunit)
- SLC39A6 (solute carrier family 39 member 6)
- FNDC3B (fibronectin type III domain containing 3B)
- ADGRE5 (adhesion G protein-coupled receptor E5)
- TM9SF3 (transmembrane 9 superfamily member 3)
- CCN1 (cellular communication network factor 1)
- PDIA3 (protein disulfide isomerase family A member 3)
- LAMB3 (laminin subunit beta 3)
- ADAM8 (ADAM metallopeptidase domain 8)
- NCF2 (neutrophil cytosolic factor 2)
- MMP7 (matrix metallopeptidase 7)
- PF4 (platelet factor 4)
- GATA2 (GATA binding protein 2)
- PTN (pleiotrophin)

Down-regulated or lower (76):
- CHL1 (cell adhesion molecule L1 like)
- TM7SF2 (transmembrane 7 superfamily member 2)
- IGHD (immunoglobulin heavy constant delta)
- FGFR3 (fibroblast growth factor receptor 3)
- HMMR (hyaluronan mediated motility receptor)
- JADE2 (jade family PHD finger 2)
- AKR1C2 (aldo-keto reductase family 1 member C2)
- SLC27A2 (solute carrier family 27 member 2)
- CKS2 (CDC28 protein kinase regulatory subunit 2)
- DDIT4 (DNA damage inducible transcript 4)
- GRB14 (growth factor receptor bound protein 14)
- FASN (fatty acid synthase)
- TMEM131L (transmembrane 131 like)
- EXOSC4 (exosome component 4)
- TCF4 (transcription factor 4)
- RGS13 (regulator of G protein signaling 13)
- PLA2G2A (phospholipase A2 group IIA)
- UBE2C (ubiquitin conjugating enzyme E2 C)
- UCP2 (uncoupling protein 2)
- GPNMB (glycoprotein nmb)
- H2AX (H2A.X variant histone)
- HILPDA (hypoxia inducible lipid droplet associated)
- ADI1 (acireductone dioxygenase 1)
- CLDN3 (claudin 3)
- ELF5 (E74 like ETS transcription factor 5)
- CEBPA (CCAAT enhancer binding protein alpha)
- GSTA1 (glutathione S-transferase alpha 1)
- DBI (diazepam binding inhibitor, acyl-CoA binding protein)
- UGCG (UDP-glucose ceramide glucosyltransferase)
- CALR (calreticulin)
- PFN2 (profilin 2)
- MLLT11 (MLLT11 transcription factor 7 cofactor)
- IMPA2 (inositol monophosphatase 2)
- IPO13 (importin 13)
- PTTG1 (PTTG1 regulator of sister chromatid separation, securin)
- LUM (lumican)
- AKR1C1 (aldo-keto reductase family 1 member C1)
- CXCL12 (C-X-C motif chemokine ligand 12)
- CD24 (CD24 molecule)
- FTH1 (ferritin heavy chain 1)
- JCHAIN (joining chain of multimeric IgA and IgM)
- MAL (mal, T cell differentiation protein (MAL blood group))
- CDK1 (cyclin dependent kinase 1)
- DHRS2 (dehydrogenase/reductase 2)
- HMGB3 (high mobility group box 3)
- RRAGD (Ras related GTP binding D)
- GPX3 (glutathione peroxidase 3)
- FABP5 (fatty acid binding protein 5)
- SERPINF1 (serpin family F member 1)
- HMGB2 (high mobility group box 2)
- ABCC5 (ATP binding cassette subfamily C member 5)
- FGB (fibrinogen beta chain)
- TOP2A (DNA topoisomerase II alpha)
- HSPA2 (heat shock protein family A (Hsp70) member 2)
- PRODH (proline dehydrogenase 1)
- NID2 (nidogen 2)
- CYCS (cytochrome c, somatic)
- PLAGL1 (PLAG1 like zinc finger 1)
- C1S (complement C1s)
- COL5A2 (collagen type V alpha 2 chain)
- GALE (UDP-galactose-4-epimerase)
- PECR (peroxisomal trans-2-enoyl-CoA reductase)
- STMN1 (stathmin 1)
- CCNA2 (cyclin A2)
- HPGD (15-hydroxyprostaglandin dehydrogenase)
- CDC20 (cell division cycle 20)
- PIN1 (peptidylprolyl cis/trans isomerase, NIMA-interacting 1)
- IGFBP5 (insulin like growth factor binding protein 5)
- SERPINE2 (serpin family E member 2)
- EZR (ezrin)
- GATM (glycine amidinotransferase)
- C5 (complement C5)
- COBLL1 (cordon-bleu WH2 repeat protein like 1)
- HERPUD1 (homocysteine inducible ER protein with ubiquitin like domain 1)
- LPL (lipoprotein lipase)
- CILP (cartilage intermediate layer protein)
